Gene list: BRD-K44360367
Species: Homo sapiens
Database: Harmonizome dataset LINCS L1000 CMAP Chemical Perturbation Consensus Signatures
Set type: small molecule perturbation
Association: gene-small molecule associations by differential expression of gene following small molecule perturbation
Measurement: gene expression by L1000 assay

Increased expression (80):
- CHN1 (chimerin 1)
- PIK3CA (phosphatidylinositol-4,5-bisphosphate 3-kinase catalytic subunit alpha)
- C1orf116 (chromosome 1 open reading frame 116)
- FGG (fibrinogen gamma chain)
- SLC43A3 (solute carrier family 43 member 3)
- CAMK2G (calcium/calmodulin dependent protein kinase II gamma)
- EGFL6 (EGF like domain multiple 6)
- TTC9 (tetratricopeptide repeat domain 9)
- PLA2G1B (phospholipase A2 group IB)
- PGAM1 (phosphoglycerate mutase 1)
- SLC6A15 (solute carrier family 6 member 15)
- KIF14 (kinesin family member 14)
- CCL15 (C-C motif chemokine ligand 15)
- LRRFIP1 (LRR binding FLII interacting protein 1)
- SLC17A7 (solute carrier family 17 member 7)
- UXS1 (UDP-glucuronate decarboxylase 1)
- ADRA1B (adrenoceptor alpha 1B)
- SCEL (sciellin)
- ARHGEF26 (Rho guanine nucleotide exchange factor 26)
- IFI44 (interferon induced protein 44)
- CYP4B1 (cytochrome P450 family 4 subfamily B member 1)
- ZBTB16 (zinc finger and BTB domain containing 16)
- GABBR2 (gamma-aminobutyric acid type B receptor subunit 2)
- NFATC3 (nuclear factor of activated T cells 3)
- PPL (periplakin)
- RAB27B (RAB27B, member RAS oncogene family)
- SH2B3 (SH2B adaptor protein 3)
- GSTA4 (glutathione S-transferase alpha 4)
- GPR87 (G protein-coupled receptor 87)
- BRCA2 (BRCA2 DNA repair associated)
- GNAS (GNAS complex locus)
- FEZF2 (FEZ family zinc finger 2)
- DCLRE1C (DNA cross-link repair 1C)
- PCLO (piccolo presynaptic cytomatrix protein)
- OLFM1 (olfactomedin 1)
- NCK2 (NCK adaptor protein 2)
- MYH4 (myosin heavy chain 4)
- PTPRN (protein tyrosine phosphatase receptor type N)
- DCAF6 (DDB1 and CUL4 associated factor 6)
- C1orf21 (chromosome 1 open reading frame 21)
- TMPRSS11E (transmembrane serine protease 11E)
- SV2B (synaptic vesicle glycoprotein 2B)
- NOS1AP (nitric oxide synthase 1 adaptor protein)
- ICAM1 (intercellular adhesion molecule 1)
- BSN (bassoon presynaptic cytomatrix protein)
- WASF3 (WASP family member 3)
- TNFRSF21 (TNF receptor superfamily member 21)
- ANKLE2 (ankyrin repeat and LEM domain containing 2)
- USP13 (ubiquitin specific peptidase 13)
- SHC3 (SHC adaptor protein 3)
- BAIAP3 (BAI1 associated protein 3)
- BICDL1 (BICD family like cargo adaptor 1)
- XRCC5 (X-ray repair cross complementing 5)
- CD2AP (CD2 associated protein)
- CAST (calpastatin)
- PITPNB (phosphatidylinositol transfer protein beta)
- USP18 (ubiquitin specific peptidase 18)
- ORMDL2 (ORMDL sphingolipid biosynthesis regulator 2)
- OPN1SW (opsin 1, short wave sensitive)
- MAFG (MAF bZIP transcription factor G)
- PTMA (prothymosin alpha)
- F5 (coagulation factor V)
- DPEP3 (dipeptidase 3)
- ZFAND3 (zinc finger AN1-type containing 3)
- ATP2B4 (ATPase plasma membrane Ca2+ transporting 4)
- GRB7 (growth factor receptor bound protein 7)
- FGB (fibrinogen beta chain)
- THEMIS2 (thymocyte selection associated family member 2)
- MAFB (MAF bZIP transcription factor B)
- CST6 (cystatin E/M)
- RNF32 (ring finger protein 32)
- OAS2 (2'-5'-oligoadenylate synthetase 2)
- CRK (CRK proto-oncogene, adaptor protein)
- HOXD10 (homeobox D10)
- AQP3 (aquaporin 3 (Gill blood group))
- STON1 (stonin 1)
- CPA1 (carboxypeptidase A1)
- IFT70A (intraflagellar transport 70A)
- NFATC4 (nuclear factor of activated T cells 4)
- LEPROT (leptin receptor overlapping transcript)

Decreased expression (72):
CA12 PSME1 TFF1 TFF3 AKR7A3 SLC14A2 ZNF35 UBE3B ANXA13 PWWP3A TMC7 PDZK1 GSTM4 AMIGO2 PLEKHJ1 ATP2C2 CLASP2 MPP3 PRLR SLC75A1 ZNF276 TENT5C CISH P3H4 MAP6D1
TULP4 RHOBTB1 AGR2 CD8B GDF5 TACO1 CDH17 MADCAM1 ACTR5 HOXC11 RBM28 KDM8 LARS2 ADCY9 SEL1L3 ANKRD40 MUC3A DCTN5 NIT2 NDUFS7 BCL2 NCBP3 METTL1 SLC30A5 HNRNPL
MNAT1 ELP4 SLC6A20 EIF3F SRGN APOBEC1 TLR4 LTK RSAD1 GBA3 EMILIN1 PLAT TBXAS1 MKS1 TEK ARSB ERLIN2 GDAP2 CHMP4A AKAP8 ENGASE RNF186
